Organism: Homo sapiens
Source: Harmonizome dataset Carcinogenome Chemical Perturbation Carcinogenicity Signatures
Set type: small molecule perturbation
Association: gene-small molecule perturbation associations by differential expression of gene following small molecule perturbation
Measurement: gene expression by L1000 assay

Increased expression (26):
- GATA3 (GATA binding protein 3)
- CXCL2 (C-X-C motif chemokine ligand 2)
- CHMP6 (charged multivesicular body protein 6)
- PPARG (peroxisome proliferator activated receptor gamma)
- INPP4B (inositol polyphosphate-4-phosphatase type II B)
- GFOD1 (Gfo/Idh/MocA-like oxidoreductase domain containing 1)
- GSTZ1 (glutathione S-transferase zeta 1)
- CDPF1 (cysteine rich DPF motif domain containing 1)
- LCN2 (lipocalin 2)
- HOXA10 (homeobox A10)
- DCUN1D4 (defective in cullin neddylation 1 domain containing 4)
- P4HTM (prolyl 4-hydroxylase, transmembrane)
- GRWD1 (glutamate rich WD repeat containing 1)
- HLA-DMA (major histocompatibility complex, class II, DM alpha)
- DYRK3 (dual specificity tyrosine phosphorylation regulated kinase 3)
- ABHD4 (abhydrolase domain containing 4, N-acyl phospholipase B)
- MEST (mesoderm specific transcript)
- STIMATE (STIM activating enhancer)
- RXYLT1 (ribitol xylosyltransferase 1)
- PSMB8 (proteasome 20S subunit beta 8)
- CCNF (cyclin F)
- NOSIP (nitric oxide synthase interacting protein)
- ZNF589 (zinc finger protein 589)
- SHB (SH2 domain containing adaptor protein B)
- STXBP2 (syntaxin binding protein 2)
- PLSCR1 (phospholipid scramblase 1)

Decreased expression (29):
HACD3, ISOC1, SLC7A5, NUP93, ZNF586, IARS2, GNAS, LDHD, DSG2, MTFR1, CHMP4B, TRIB3, ATP6V1D, RGS2, PPP2R5E, DNM1L, CCDC86, VDAC1, ASAH1, ITGB1BP1, HYOU1, CNNM1, ADI1, RRP12, TARBP1,
SUPV3L1, CDC25B, ZMIZ1, UGDH

Gene set: CRCGN010_HEPG2_24H:H14
chlorendic acid 19.9 um perturbation at 24 h in HEPG2 (Carcinogenome)
